BRD-K23673040_(Naphthalen-1-ylamino)-acetic acid [1-(5-nitro-furan-2-yl)-meth-(E)-ylidene]-hydrazide_A375_24.0_h_10.0_um
Homo sapiens, Harmonizome dataset LINCS L1000 CMAP Signatures of Differentially Expressed Genes for Small Molecules

Set type: small molecule perturbation
Association: gene-small molecule associations by differential expression of gene following small molecule perturbation
Measurement: gene expression by L1000 assay

Increased expression (120):
SLC3A2, SARS1, INHBA, AMPD3, MCUR1, CA2, FCGBP, HERPUD1, SFRP4, CTSL, TMEM41B, SLC35G2, ALAS1, EIF1AY, RNF114, DNAJC12, CACNA2D2, STC2, TRIB3, INPP1, DHRS7, SERPINB2, FTH1, IGFBP3, KRT7,
CHI3L2, ZFP36L1, C14orf132, S100P, TXNRD1, GARS1, GPX2, CXCL8, CDKN1A, TKT, NQO1, PCK2, TM4SF1, NOL3, RGCC, MTA1, ASS1, DSP, MLLT11, CRABP1, HMOX1, PENK, FOXD1, DDIT3, SAT1,
LBH, VEGFA, CD55, AKR1B10, ASNS, RNASE4, XBP1, CARS1, ALDH3A1, HSPA13, KYNU, WSB1, GCLM, IGFBP6, GADD45A, CHIC2, CHAC1, PELO, DEPP1, RABGGTB, SEL1L3, ZFP36, FHL2, CRABP2, TFAP2A,
ABCC3, SCG5, TIPARP, MINDY1, FAS, AKR1C3, PSD3, DNAJB9, ISG20, G6PD, AKR1C1, KCNJ2, CEMIP, PIR, 1060P11.3, ADM, GCLC, ANG, UCHL1, YARS1, BLVRB, PLIN2, ATF3, SLC16A6, ARMCX3,
PTPRC, FGG, ME1, CHI3L1, SLC7A11, NEAT1, ZFAND5, GLRX, KRT23, SQSTM1, SIK1, PDGFA, BAG2, HES1, SYBU, AKR1C2, DUSP1, IARS1, TNFAIP8, GFPT1

Decreased expression (83):
- ADGRA3 (adhesion G protein-coupled receptor A3)
- ADH1B (alcohol dehydrogenase 1B (class I), beta polypeptide)
- AKAP7 (A-kinase anchoring protein 7)
- ANXA3 (annexin A3)
- ASRGL1 (asparaginase and isoaspartyl peptidase 1)
- AURKA (aurora kinase A)
- BIRC5 (baculoviral IAP repeat containing 5)
- CALM3 (calmodulin 3)
- CCNA2 (cyclin A2)
- CCNE2 (cyclin E2)
- CCNF (cyclin F)
- CD74 (CD74 molecule)
- CDCA3 (cell division cycle associated 3)
- CENPA (centromere protein A)
- CENPF (centromere protein F)
- CEP55 (centrosomal protein 55)
- CNP (2',3'-cyclic nucleotide 3' phosphodiesterase)
- COL3A1 (collagen type III alpha 1 chain)
- COL4A2 (collagen type IV alpha 2 chain)
- COQ2 (coenzyme Q2, polyprenyltransferase)
- CRYBG1 (crystallin beta-gamma domain containing 1)
- CST3 (cystatin C)
- DLGAP5 (DLG associated protein 5)
- DMD (dystrophin)
- DPYSL2 (dihydropyrimidinase like 2)
- DPYSL3 (dihydropyrimidinase like 3)
- EID1 (EP300 interacting inhibitor of differentiation 1)
- ENC1 (ectodermal-neural cortex 1)
- ERBB3 (erb-b2 receptor tyrosine kinase 3)
- FAM111A (FAM111 trypsin like peptidase A)
- FGFR3 (fibroblast growth factor receptor 3)
- FOXM1 (forkhead box M1)
- GBP1 (guanylate binding protein 1)
- GOLM1 (golgi membrane protein 1)
- GTSE1 (G2 and S-phase expressed 1)
- HLA-DPA1 (major histocompatibility complex, class II, DP alpha 1)
- HLA-DRA (major histocompatibility complex, class II, DR alpha)
- HLA-DRB1 (major histocompatibility complex, class II, DR beta 1)
- IGFBP7 (insulin like growth factor binding protein 7)
- IL6ST (interleukin 6 cytokine family signal transducer)
- KIF18B (kinesin family member 18B)
- KIF20A (kinesin family member 20A)
- KIF4A (kinesin family member 4A)
- LGALS1 (galectin 1)
- LMNB2 (lamin B2)
- MBOAT7 (membrane bound acylglycerophosphatidylinositol O-acyltransferase MBOAT7)
- MKI67 (marker of proliferation Ki-67)
- NCAPD2 (non-SMC condensin I complex subunit D2)
- NEK2 (NIMA related kinase 2)
- NFIB (nuclear factor I B)
- NLGN4X (neuroligin 4 X-linked)
- NOTCH2 (notch receptor 2)
- NUSAP1 (nucleolar and spindle associated protein 1)
- OLFM1 (olfactomedin 1)
- PIK3R1 (phosphoinositide-3-kinase regulatory subunit 1)
- PIMREG (PICALM interacting mitotic regulator)
- PLCB1 (phospholipase C beta 1)
- PLK1 (polo like kinase 1)
- PSRC1 (proline and serine rich coiled-coil 1)
- PTTG1 (PTTG1 regulator of sister chromatid separation, securin)
- PXMP2 (peroxisomal membrane protein 2)
- RPS11 (ribosomal protein S11)
- S100A10 (S100 calcium binding protein A10)
- SAMHD1 (SAM and HD domain containing deoxynucleoside triphosphate triphosphohydrolase 1)
- SET (SET nuclear proto-oncogene)
- SFTPA2 (surfactant protein A2)
- SNRNP25 (small nuclear ribonucleoprotein U11/U12 subunit 25)
- SORBS1 (sorbin and SH3 domain containing 1)
- SORL1 (sortilin related receptor 1)
- SOX2 (SRY-box transcription factor 2)
- SPARC (secreted protein acidic and cysteine rich)
- SPINK1 (serine peptidase inhibitor Kazal type 1)
- SRSF6 (serine and arginine rich splicing factor 6)
- STUB1 (STIP1 homology and U-box containing protein 1)
- TCF4 (transcription factor 4)
- TOP2A (DNA topoisomerase II alpha)
- TPM1 (tropomyosin 1)
- TPSAB1 (tryptase alpha/beta 1)
- TPX2 (TPX2 microtubule nucleation factor)
- TUBB4B (tubulin beta 4B class IVb)
- UBE2S (ubiquitin conjugating enzyme E2 S)
- VCAN (versican)
- XIST (X inactive specific transcript)
